# BRD-A58564983_-666_MCF7_6.0_h_10.0_um

Organism: Homo sapiens
Source: Harmonizome dataset LINCS L1000 CMAP Signatures of Differentially Expressed Genes for Small Molecules
Set type: small molecule perturbation
Association: gene-small molecule associations by differential expression of gene following small molecule perturbation
Measurement: gene expression by L1000 assay

Increased expression (19):
- PHGDH (phosphoglycerate dehydrogenase)
- IL1R1 (interleukin 1 receptor type 1)
- STC2 (stanniocalcin 2)
- SNAPC1 (small nuclear RNA activating complex polypeptide 1)
- TBC1D9 (TBC1 domain family member 9)
- CXCL8 (C-X-C motif chemokine ligand 8)
- CLIC4 (CLIC family member 4)
- GDF15 (growth differentiation factor 15)
- UCP2 (uncoupling protein 2)
- RSRC2 (arginine and serine rich coiled-coil 2)
- EDNRB (endothelin receptor type B)
- GARS1 (glycyl-tRNA synthetase 1)
- NFIL3 (nuclear factor, interleukin 3 regulated)
- BAZ2B (bromodomain adjacent to zinc finger domain 2B)
- DDX42 (DEAD-box helicase 42)
- CYP1B1 (cytochrome P450 family 1 subfamily B member 1)
- HERPUD1 (homocysteine inducible ER protein with ubiquitin like domain 1)
- NCK1 (NCK adaptor protein 1)
- MBNL2 (muscleblind like splicing regulator 2)

Decreased expression (14):
CALR, CD9, CLIC3, CSRP2, EMP1, GJA1, HOPX, KANK1, KRT5, LMO3, POSTN, PRDX4, S100A8, SPOCK1
